prilocaine-4284
Homo sapiens, Harmonizome dataset CMAP Signatures of Differentially Expressed Genes for Small Molecules

Set type: small molecule perturbation
Association: gene-small molecule associations by differential expression of gene following small molecule perturbation
Measurement: gene expression by microarray

Increased expression (100):
- A4GALT (alpha 1,4-galactosyltransferase (P1PK blood group))
- ACVR1B (activin A receptor type 1B)
- ADAM19 (ADAM metallopeptidase domain 19)
- ADIPOQ (adiponectin, C1Q and collagen domain containing)
- AGTR1 (angiotensin II receptor type 1)
- AMELY (amelogenin Y-linked)
- APOBEC3A (apolipoprotein B mRNA editing enzyme catalytic subunit 3A)
- B4GALT1 (beta-1,4-galactosyltransferase 1)
- BMP7 (bone morphogenetic protein 7)
- BTK (Bruton tyrosine kinase)
- BUB1 (BUB1 mitotic checkpoint serine/threonine kinase)
- C5AR1 (complement C5a receptor 1)
- CAMK2A (calcium/calmodulin dependent protein kinase II alpha)
- CCL22 (C-C motif chemokine ligand 22)
- CD209 (CD209 molecule)
- CD38 (CD38 molecule)
- CD53 (CD53 molecule)
- CD6 (CD6 molecule)
- CHRNA2 (cholinergic receptor nicotinic alpha 2 subunit)
- CLEC4M (C-type lectin domain family 4 member M)
- CLPS (colipase)
- CRYGD (crystallin gamma D)
- CYP2C9 (cytochrome P450 family 2 subfamily C member 9)
- DBT (dihydrolipoamide branched chain transacylase E2)
- DNAJB5 (DnaJ heat shock protein family (Hsp40) member B5)
- E2F5 (E2F transcription factor 5)
- EDRF1 (erythroid differentiation regulatory factor 1)
- F9 (coagulation factor IX)
- FGL2 (fibrinogen like 2)
- FLI1 (Fli-1 proto-oncogene, ETS transcription factor)
- FLJ11292
- FYB1 (FYN binding protein 1)
- GALNT3 (polypeptide N-acetylgalactosaminyltransferase 3)
- GAS7 (growth arrest specific 7)
- GRIK5 (glutamate ionotropic receptor kainate type subunit 5)
- H1-3 (H1.3 linker histone, cluster member)
- HEXA (hexosaminidase subunit alpha)
- HLA-DPA1 (major histocompatibility complex, class II, DP alpha 1)
- HNF1B (HNF1 homeobox B)
- HNF4A (hepatocyte nuclear factor 4 alpha)
- HTN1 (histatin 1)
- HUWE1 (HECT, UBA and WWE domain containing E3 ubiquitin protein ligase 1)
- IGHG1 (immunoglobulin heavy constant gamma 1 (G1m marker))
- IL21R (interleukin 21 receptor)
- IL2RA (interleukin 2 receptor subunit alpha)
- IL33R (interleukin 33 receptor)
- INPP4A (inositol polyphosphate-4-phosphatase type I A)
- IRF4 (interferon regulatory factor 4)
- KCNAB2 (potassium voltage-gated channel subfamily A regulatory beta subunit 2)
- KIAA0040 (KIAA0040)
- KITLG (KIT ligand)
- MCF2L (MCF.2 cell line derived transforming sequence like)
- MMP28 (matrix metallopeptidase 28)
- MYH14 (myosin heavy chain 14)
- MYH2 (myosin heavy chain 2)
- NPTX2 (neuronal pentraxin 2)
- NR4A1 (nuclear receptor subfamily 4 group A member 1)
- NTF3 (neurotrophin 3)
- NTS (neurotensin)
- OR1G1 (olfactory receptor family 1 subfamily G member 1)
- PCDHB12 (protocadherin beta 12)
- PCSK1 (proprotein convertase subtilisin/kexin type 1)
- PCSK6 (proprotein convertase subtilisin/kexin type 6)
- PEX3 (peroxisomal biogenesis factor 3)
- PLD1 (phospholipase D1)
- PLEKHG3 (pleckstrin homology and RhoGEF domain containing G3)
- POU4F2 (POU class 4 homeobox 2)
- PRDM14 (PR/SET domain 14)
- PRKG1 (protein kinase cGMP-dependent 1)
- PTPN11 (protein tyrosine phosphatase non-receptor type 11)
- RAB2A (RAB2A, member RAS oncogene family)
- RASSF4 (Ras association domain family member 4)
- RBM34 (RNA binding motif protein 34)
- RIBC2 (RIB43A domain with coiled-coils 2)
- RNF17 (ring finger protein 17)
- RORA (RAR related orphan receptor A)
- RPS4Y1 (ribosomal protein S4 Y-linked 1)
- RPS6KA6 (ribosomal protein S6 kinase A6)
- RUBCNL (rubicon like autophagy enhancer)
- SAA4 (serum amyloid A4, constitutive)
- SARDH (sarcosine dehydrogenase)
- SCN10A (sodium voltage-gated channel alpha subunit 10)
- SH3GL3 (SH3 domain containing GRB2 like 3, endophilin A3)
- SLC7A9 (solute carrier family 7 member 9)
- SNX29P2 (sorting nexin 29 pseudogene 2)
- SSX1 (SSX family member 1)
- TAAR2 (trace amine associated receptor 2)
- TAP2 (transporter 2, ATP binding cassette subfamily B member)
- TAT (tyrosine aminotransferase)
- TBR1 (T-box brain transcription factor 1)
- TMEM143 (transmembrane protein 143)
- TP53I11 (tumor protein p53 inducible protein 11)
- TRIM10 (tripartite motif containing 10)
- TSC22D2 (TSC22 domain family member 2)
- UGT2B15 (UDP glucuronosyltransferase family 2 member B15)
- VPS45 (vacuolar protein sorting 45 homolog)
- XIST (X inactive specific transcript)
- ZNF407 (zinc finger protein 407)
- ZNF614 (zinc finger protein 614)
- ZNF780B (zinc finger protein 780B)

Decreased expression (99):
AAAS ABCA7 ABCB8 ABHD18 ALPK1 ANKFY1 ARHGEF1 ARRB2 BAP1 BCAS3 BCORL1 C1QTNF1 C5 CA5BP1 CCDC106 CCDC25 CEMIP CHMP7 CHPF CTNNBL1 CYP20A1 DDX31 DGKZ DHX57 EPHX1
EYA4 FAM204A FANCC FMO4 GABBR1 GINS4 GRINA GTF2H3 HDAC5 HELZ HOXC13 IL17RA IPPK KCNJ2 KIAA1549L KLHL36 KRT75 LMNB1 LRRC37A3 LY6E LZTR1 MAPK12 MDFI MICAL1 MOGS
MON1B MRPL44 NBEAL2 NDRG4 NECTIN2 NRSN2 OGDH OSMR OVGP1 PALB2 PDE12 PER3 PHACTR4 PHC1 PHF14 PIEZO1 PLD2 PRKX RBM15B RBM42 RHBDF2 RPAP1 SDC3 SETBP1 SH3TC2
SLC20A2 SLC35C1 SPTLC3 STX17 SUZ12P1 TAGLN3 TESK2 TFAP4 TLN1 TMEM121 TOR4A TROAP TTC31 UNC119 USP18 WASF2 XRCC2 YY2 ZHX2 ZMAT5 ZNF264 ZNF652 ZNF778 ZSCAN5A
